Screen: Increased/decreased drug resistance in YUMM1.7, dabrafenib 100.0 nM
Species: Mus musculus
Database: BioGRID ORCS
Description: Hit genes show increased (negative log2fc) or decreased (positive log2fc) sensitivity to dabrafenib upon KO
Cells: YUMM1.7 (Melanoma Cell Line)
Setup: Drug Exposure, 14 Days, dabrafenib 100.0 nM
Phenotype: response to chemicals
Library: Targeted CRISPRn library in CRISPR-StAR vector (Elling, 2024) (CRISPRn, knockout, Cas9)
Format: Pool, positive and negative selection
Genes scored: 538
Analysis: CRISPR-StAR–MAGeCK analysis pipeline
Hit criterion: Score.1 (Log2FC) < -1.5 OR Score.1 (Log2FC) > 1.0
Study: Uijttewaal ECH (2024), PMID 39681701

Hits (29):
- Hspa5 (heat shock protein family A (Hsp70) member 5): Log2FC -5.84
- Tuba1b (tubulin, alpha 1B): Log2FC -5.59
- Pola1 (polymerase (DNA directed), alpha 1): Log2FC -4.36
- Aurka (aurora kinase A): Log2FC -4.02
- Psmb3 (proteasome (prosome, macropain) subunit, beta type 3): Log2FC -3.7
- Psma1 (proteasome subunit alpha 1): Log2FC -3.62
- Pole2 (polymerase (DNA directed), epsilon 2 (p59 subunit)): Log2FC -3.03
- Atp2b1 (ATPase, Ca++ transporting, plasma membrane 1): Log2FC -2.97
- Oxa1l (oxidase assembly 1-like): Log2FC -2.73
- Fxn (frataxin): Log2FC -2.7
- Lonp1 (lon peptidase 1, mitochondrial): Log2FC -2.58
- Taf1d (TATA-box binding protein associated factor, RNA polymerase I, D): Log2FC -2.56
- Atp6v1e1 (ATPase, H+ transporting, lysosomal V1 subunit E1): Log2FC -2.37
- Gm20521: Log2FC -2.34
- Ilk (integrin linked kinase): Log2FC -2.04
- Hsp90ab1 (heat shock protein 90 alpha (cytosolic), class B member 1): Log2FC -2.03
- Gmppb (GDP-mannose pyrophosphorylase B): Log2FC -2
- Cycs (cytochrome c, somatic): Log2FC -1.83
- Hdac3 (histone deacetylase 3): Log2FC -1.79
- Nup54 (nucleoporin 54): Log2FC -1.74
- Ndufab1 (NADH:ubiquinone oxidoreductase subunit AB1): Log2FC -1.55
- Brd2 (bromodomain containing 2): Log2FC -1.53
- Mettl14 (methyltransferase 14, N6-adenosine-methyltransferase subunit): Log2FC -1.51
- Ptar1 (protein prenyltransferase alpha subunit repeat containing 1): Log2FC -1.5
- Spcs2 (signal peptidase complex subunit 2 homolog (S. cerevisiae)): Log2FC -1.5
- Ifnar2 (interferon (alpha and beta) receptor 2): Log2FC 1.15
- Trip12 (thyroid hormone receptor interactor 12): Log2FC 1.28
- Ambra1 (autophagy/beclin 1 regulator 1): Log2FC 1.29
- Nf2 (neurofibromin 2): Log2FC 1.8
